Set: CPC002 HCC515 24H-pp 2-10.0
Species: Homo sapiens
Database: Enrichr library LINCS L1000 Chem Pert
Set type: genes differentially expressed after treatment with a drug or compound
Resource: https://clue.io/

Up-regulated or higher (117):
ABHD2, ACAA2, ACKR4, ADAP1, ADCY9, AFF1, AGFG2, AHNAK, ANK2, APEH, APRT, ARHGEF18, ASCL1, ATAD2, ATF4, ATP5PF, ATP6V0A1, ATP6V0E1, ATP8B2, B3GAT1, BABAM2, BMAL1, BMP8A, BTF3P11, BTN2A1,
CALM1, CASP10, CBLL1, CCHCR1, CCNA2, CCT8L2, CD4, CLASP2, CLBA1, CLSTN3, COL4A3, COX7A2, COX7B, CUL5, DENND4A, DHX35, DMRT1, DNAH3, DNAJA2, DSP, DST, DSTNP2, DYNC1LI2, EDA, EEF1D,
EI24, EIF3A, ELP4, EMX1, ENOX1, EZH1, FAM13B, FAM184A, FBXO11, FBXO24, FOXM1, FRS2, GCM2, GNAO1, GNG11, GPR161, GRM4, HAT1, HELLS, HIGD1B, HSD17B6, IGHM, IGSF3, INF2, ING1,
ITCH, ITGB6, KCNK5, KERA, KHSRP, KIAA0894, LINC03124, LMO4, LSM14A, MAPRE3, MARS1, MNAT1, MPP3, NFIB, NPM1, NPR2, NRP1, OXA1L, PAF1, PIK3R3, PLPBP, PMAIP1, POLD4, PRMT8, PRR14,
RAD50, RASA1, RTN3, SDHAF3, SNAP25, TBC1D31, TCP11L1, TMED10, WIPF2, WIPI1, WWOX, ZNF783, ZNF787, ZNF79, ZNHIT2, ZNHIT3, ZNHIT6

Down-regulated or lower (94):
ARHGAP25 COPZ2 HCN2 CREM ATP6V0C DDX27 CPNE6 CROCC ASIC2 AMACR AASS AQP1 EED GMIP ASNS CEP85 HAL HLA-DMA DPP6 CDKL5 ADAM17 SLC37A4 SGF29 COL5A1 TNIP1
LINC01565 EPHA3 GDPD5 EXOSC4 CARMIL1 GART ACTG1 CST6 ANXA11 PRDX2 TMEM109 ALOX12 CETN3 EXT2 CHRNG ALX3 DRAM1 CNGB1 FAM50A CD47 PXN KDELR2 CD6 ACSBG1 CTBP2
CLDN7 ATP6V1D CA4 JPT2 DDX18 BICD2 HFE CCL19 GPAA1 NR1H2 HLF CHAT XBP1 CADM4 FOLH1 DNAJC1 EHMT1 EIF2B3 RFX5 CDC40 HES1 FAM153A TSPAN3 SATB1 GJB5
CD36 CACNA1A PTPRC GABRG2 AP1M2 BCLAF1 COMT CIZ1 EHD3 GPX7 CACFD1 ALOX12B SH3BP5 BOP1 BDH2 LCOR CCNF CCL5 HDAC6
